Gene list: 24hr phenytoin
Species: Rattus norvegicus
Database: Enrichr library TG GATES 2020
Set type: genes differentially expressed in rat or human cells and tissues after a compound
Resource: https://toxico.nibiohn.go.jp/english/

Genes (648):
Aadac, Abca8, Abcb1a, Abcb9, Abcc3, Abcc6, Abcc8, Abcc9, Abcd2, Abcg2, Abhd4, Acaca, Acacb, Acat2, Acbd6, Ackr3, Ackr4, Acly, Aco2, Acot13, Acot4, Acsl3, Acsl5, Acsm2, Acss2,
Acy3, Acyp2, Adam6, Adam8, Adamtsl4, Adipor2, Adora2b, Adrm1, Afg3l2, Afp, Agpat3, Ahsa1, Aig1, Akap8l, Akip1, Akr1c1, Akr1c14, Akr1c3, Akr7a3, Alas1, Aldh1a1, Aldh1b1, Aldh5a1, ALDR5, Ankh,
Anxa2, Anxa7, Apobec1, Por, Arhgef19, Arhgef28, Arhgef7, Arl16, Armcx4, Arpp19, Asns, Atf5, Atg4d, Atl2, Atp1b1, Atp2b2, Atp6v1g1, Bbs2, Bcat2, Bcl6b, Bex3, Bkgd, Bmf, Bnip3, Btg2,
Bub1, C10h5orf15, C1S1, Ca14, Ca3, Ca5a, Cacybp, Caprin2, Cars1, Casp12, Cavin3, Ccdc77, Ccl6, Ccna2, Ccnb1, Ccnb2, Ccng2, Ccnt2, Cct6a, Cd200r1l, Cd5l, Cdc45, Cdca3, Cdca8, Cdkl4,
Cdkn1a, Cdkn2aip, Cdkn3, Cdo1, Cebpz, Cela1, Cemip, Cenpf, Cep44, Cep76, Cers6, Cetn2, Cgn, Chd7, Chmp4c, Chordc1, Chrd, Chst2, Cidea, Cimap1b, Cited2, Cklf, Cks2, Clcn6, Cltb,
Cmtm6, Cndp2, Col4a5, Coq10a, Cpap, Cpt2, Creg1, Creld1, Crem, Crip1, Csad, Csrp1, Ctf1, Cth, Cyfip2, Cyp26b1, Cyp2j3, Cyp2t1, Cyp3a23-3a1, Cyp3a9, Cyp4f4, Cyp51, Cyp8b1, Daam1, Dbi,
Ddx21, Decr1, Dennd2a, Dgkd, Dimt1, Dnajc21, Dpysl2, Dram1, Dynlt3, E2f1, Ebna1bp2, Ech1, Eci1, Ecpas, Ecscr, Ect2, Ednra, Efna5, Egln3, Lbp, Eif2a, Eif4ebp3, Elovl5, Elovl6, Eml4,
Emp1, Enc1, Ephx1, Erp29, Espl1, Etfrf1, Ezh2, Fabp12, Fabp3, Fabp5, Fabp7, Fads1, Fads2, Fam117b, FAM149B, Fam53b, Fasn, Fbxo30, Fdft1, Fdps, Fggy, Fgr, Fitm2, Flna, Fmo1,
Fmo4, Foxp1, Fstl1, Ftcd, Fxyd6, Gabarapl1, Gadd45b, Gale, Gas6, Gbp7, Gca, Gch1, Gclc, Gclm, Gdf11, Gga2, Ggcx, Ggt5, Ghitm, Ghrl, Gimap4, Gjb2, Gldc, Gls2, Glt8d1,
Gm2a, Gnmt, Got1, Gpd1l, Gpr108, Gpt2, Gramd2b, Gsr, Gsta3, Gstm3, Gstm4, Gstp3, Gtf2h1, Gulo, H1f0, H3c1, H6pd, Hacl1, Hamp, Hao2, Hebp2, Herc2, Hes1, Hes6, Hibch,
Hlcs, Hmgn3, Hmmr, Hnrnpa2b1, Hnrnpll, Hprt1, Hsd11b2, Hsd17b7, Hsdl2, Hsp90ab1, Hspb8, Hsph1, Htatip2, Hyal3, Hycc2, Iars1, Ifi27l2a, Igfals, Igfbp2, Ihh, Il18bp, Inhbc, Insig1, Insig2, Ipo4,
Irak1, IRGM1, Irs3, Isoc2b, Itgb3bp, Ivd, Jam2, Kcmf1, Kcnh4, Kif11, Kif20a, Kif22, Klrg1, Krt19, Lancl1, Lcmt1, Ldaf1, Cdk1, Ldhb, Ldhd, Lgals2, Lgals3, Lgals8, Lgsn, Lilra5,
Lima1, Lmcd1, Lmo7, LOC100912031, LOC102546432, LOC102549726, LOC102554026, LOC103693891, LOC134484068, LOC501038, LOC684841, Loxl2, Lpcat3, Lpl, Lrat, Lrp2, Lrp5, Lrrc4c, Ltbp4, Ltbr, Ly75, Lysmd4, Lyst, Mad2l1, Manba,
Map2k6, Mapkapk2, Mars1, Mcoln1, Mcpt1, Mcrip2, Mdh1, Mdm2, Meox2, Metrnl, Mga, Mgat4b, Mgll, Micall1, Mki67, Mknk2, Mlxipl, Mmgt1, Mnd1, Mpg, Mpst, Msi2, E2f2, Mt2, Mthfr,
Mtmr7, Mturn, Myc, Myh10, Myl4, Myl9, Nabp1, Nap1l1, Nars1, Nat8, Nceh1, Nckap1l, Ndst1, Ndufaf4, Nectin2, Cbfb, Nhlh1, Nob1, Nol3, Nop14, Npas2, Slc66a1, Nploc4, Nqo1, Nr1d2,
Nr1i3, Nr3c1, Nrep, Nsd3, Nsdhl, Nsfl1c, Nt5dc1, Nt5e, Ntng1, Nuf2, Nupr1, Nusap1, Oaf, Onecut2, Pabpn1, Parp1, Parp9, Pbk, Pcf11, Pclaf, Pdcd4, Pde3b, Pdgfrb, Pdk1, Pdlim2,
Pdxkl1, Pelo, Pex11a, Pex19, Pgrmc2, Phgdh, Phtf1, Pigp, Pklr, Pla2g12a, Pla2g4a, Pla2g6, Plaa, Pld1, Pld4, Plekhh1, Plgrkt, Pls1, Pm20d1, Pmvk, Pnisr, Pnn, Pnpla3, Pnpla7, Pnpla8,
Pon3, Ppcs, Ppdpf, Ppia, Ppih, Ppp1r14a, Ppp2r1b, Praf2, Prim1, Prkcb, Prxl2a, Psat1, Psma1, Psma5, Psma7, Psmb3, Psmb8, Psmb9, Psmc2, Psmc3, Psmc4, Psmc5, Psmc6, Psmd1, Psmd12,
Psmd13, Psmd14, Psmd2, Psmd3, Psmd4, Psmd5, Psmd6, Psme4, Ptdss2, Ptgr3, Ptpn21, Ptprf, Ptprm, Pttg1, Pygl, Pyroxd2, R3hdm2, Rab32, Rab40b, Rapgef4, Rasgrp2, Rbfa, Rbm39, Rbm5, Rbms2,
Rbms3, Rcan1, Rdh11, Rdx, Rell1, Retreg1, Rex1bd, Rgs16, Rgs2, Ripply1, Rnaseh2a, Rnf141, Rnf26, Rpa1, Rprm, Rrm1, Rsrp1, S100a10, S1pr1, Sar1b, Sardh, Scd, Scnn1a, Sdr42e1, Sds,
Sdsl, Sectm1b, Sesn1, Setd4, Sez6, Sfmbt2, Sgo1, Sgpl1, Sh3bgrl, Shcbp1, Shkbp1, Sik2, Slc13a3, Slc13a4, Slc16a12, Slc22a8, Slc25a23, Slc25a28, Slc25a37, Slc27a5, Slc28a2, Slc2a2, Slc34a2, Slc35b3, Slc35e3,
Slc38a3, Slc3a2, Slc45a3, Slc6a6, Slc6a9, Slc7a1, Slco1a4, Slco1a6, Slco2a1, Slfn3, Smim1, Smim24, Snrnp48, Snx10, Snx19, Spc24, Spc25, Spink1, Spmip11, Spon2, Sri, Srpx, Srsf4, Srxn1, Ssx2ip,
St8sia1, St8sia3, Stac3, Stat2, Stbd1, Sub1, Sulf2, Sult2a2, Sun2, Suox, Supt20h, Sv2b, Svip, Tagln, Tcea3, Tcf19, Tdrp, Tex2, Tfcp2l1, Tfe3, Tfrc, Thrsp, Timm10b, Timm29, Timm8a1,
Tkfc, Tm2d3, Tm7sf2, Tmem140, Tmem144, Tmem62, Tmem86a, Tmem87b, Tmem9, Tnfrsf9, Tnfsf13, Tom1l2, Tomm70, Top2a, Tpm2, Tradd, Trib3, Trim26, TRIM34B, Trim37, Trim5, Trmt61a, Tsc22d1, Tsku, Tstd3,
Ttc3, Ttc8, Txnl1, Txnrd1, Ube2c, Ube2e1, Ube4b, Ubn1, Ubqln2, Ubr3, Ubxn2a, Ufd1, Ugdh, Ugt2a1, Ugt2b1, Ugt2b34, Ugt2b34l1, Unkl, Uri1, Usp14, Vav2, Vcl, Veph1, Vnn1, Vsig10,
Vwa8, Wfdc21, Wwc3, Xiap, Xpot, Yars1, Yeats4, Zdhhc2, Zdhhc23, Zeb2, Zfand2a, Zfp266, Zfp287, Zfp385a, Zfp385b, Zfp758, Zfp846, Zfp958l1, Zmym4, ZNF182, Zswim6, Zswim8, Zwint
